Set: Plasticizers Bisphenol Af Herbicide GSE87701 1
Species: Homo sapiens
Database: Enrichr library RNAseq Automatic GEO Signatures Human
Study: GSE87701
Set type: genes differentially expressed between conditions of a GEO RNA-seq study

Up-regulated or higher (250):
ABCE1, ABHD2, AC002400.1, ADAMTS9, ADCY1, AGR2, AGR3, AL121578.5, AMD1, AMZ1, ANAPC7, ANLN, ANP32E, ARHGAP11A, ARHGAP24, ARID2, ARL3, ART4, ASCL1, ASF1B, ASPN, ATAD2, ATRNL1, AURKA, B3GALNT1,
BLM, BRCA1, BRCA2, BRIP1, C5AR2, C5orf34, C6orf141, CA8, CALCR, CCDC117, CCDC14, CCDC144NL, CCNA2, CCNB2, CCT2, CD44, CDC27, CDCA7, CDK1, CDON, CELSR2, CENPI, CENPQ, CEP78, CHEK2,
CHML, CHRNA5, CHST8, CIP2A, CKS2, CSE1L, CXCL12, CXCL14, DARS2, DBF4, DDIAS, DDX10, DDX21, DEPDC1, DEPTOR, DNA2, DNAJC10, DSCAM, DSCC1, DTL, E2F7, EIF1AX, ELOVL2, ELOVL5, ELP2,
EMC3-AS1, ENDOD1, ERLIN1, EXO1, FADS1, FANCB, FANCI, FARSB, FBXL22, FBXO4, FBXO5, FIGNL1, FKBP4, FMN1, FREM2, GAS2L3, GFRA1, GGA2, GINS1, GLA, GLO1, GMNN, GNPNAT1, GPER1, GREB1,
H2AC12, H2AC4, H2AZ1, H4C4, HACD2, HEY2, HIF1A, HPRT1, HSP90B1, INPP5F, INTS2, ITIH2, ITPRID2, JAK2, KCNF1, KIF11, KIF14, KIF18A, KNL1, KNTC1, KRT13, LAMA3, LDHA, LGALS1, LHX4,
LMBR1, LONRF2, LRIG1, LRP8, LRRFIP2, MACF1, MAD2L1, MAMLD1, MAPT, MCM10, MCM2, MCM6, MEIS1, MGAT5, MICOS10, MSMB, MTHFD1, MTND6P5, MYB, MYBL1, NCOA4, NDC1, NEIL3, NEMP1, NFATC2,
NLN, NMD3, NME1, NOP58, NPY1R, NR5A2, NUP107, NUP205, NXPH3, ODC1, OIP5, OLFM1, ORC1, PAICS, PARP1, PBK, PCDH19, PCLAF, PGR, PKIB, PODXL, POLA1, POLA2, POP1, PPIA,
PPIF, PPP2R5A, PTGES3, QSER1, RAB30, RAB31, RABEP1, RAD51C, RAMP3, RAP1A, RAPGEFL1, RBBP8, RBM24, RERG, RET, RFC2, RFC4, RHOBTB3, RNF32, RP11-166N6.3, RP11-295K3.1, RRM1, RRM2, RUBCNL, SASS6,
SDK2, SF3B3, SFXN2, SGK3, SGO1, SGO2, SHLD2, SKA3, SLC22A15, SLC25A24, SLC25A32, SLC26A2, SLC29A1, SLC39A8, SLC47A1, SMC4, SMCO3, SNRNP40, SNX10, SNX24, SRSF1, STC1, STC2, STK26, SYTL4,
SYTL5, TET2, TFDP1, TGIF2, THSD4, TIAM1, TIFA, TIPARP, TMED8, TMEM120B, TMEM164, TPD52L1, TRIM59, TTK, TTLL5, UBE2T, UNG, USP1, VPS37A, VRK1, ZNF257, ZNF724, ZNF736, ZNF850, ZWILCH

Down-regulated or lower (250):
ACAA2, ACADVL, ACOX3, ADARB1, ADCY5, AHRR, ALDH1A2, ALDH1A3, ALDH3B1, ALS2CL, AMPH, ANKRD35, ANKS6, ANO6, APOBEC3B, APOD, APP, AQP3, ARHGAP8, ARHGEF37, ARL4C, BAK1, BATF, BCAM, BCAS3,
BDKRB2, BICDL2, BTG2, C22orf23, CAB39, CALCOCO1, CAMK2G, CAMK2N1, CAPS, CAST, CBX6, CCDC159, CCR7, CD47, CD5, CDH5, CDKL5, CDYL2, CHKA, CHRD, CLCN4, CLEC3A, CLIP1, CLIP4, CLSTN1,
CP, CRISPLD2, CRYBG2, CTRB2, CTSL, DDIT4, DENND11, DEPP1, DGKD, DHRS3, DNAH10, DOCK11, DOCK5, DOCK8, DRAM1, EFNA1, EGLN3, EPAS1, EPHA2, EPS8L2, ERBB2, ESYT2, FAM107B, FAM171B, FAM174B,
FAM20C, FBXL18, FER1L4, FGD3, FGFR2, FURIN, FZD5, GAA, GABBR2, GALNT10, GATA2, GATA6, GRB7, GRHL3, GRM4, GSTM3, GUSB, HCAR1, HCAR2, HDAC7, HELZ2, HES1, HILPDA, HOXC13, HPS3,
HTR1F, IFFO2, IL1R1, IL4R, INAVA, INSR, IQCN, IRF1, IRF6, JRK, JUN, JUNB, KDR, KIAA0513, KIF28P, KIFC3, KLF5, KRT81, KRT83, KRT86, KRT89P, LHFPL2, LIMA1, LIPH, LRP11,
LRRN2, LYNX1, MAB21L4, MAFK, MAOA, MAP3K9, MAPK8IP3, MARCKS, MGLL, MICALL1, MME, MPZL2, MSX2, MTUS1, MVB12B, MYCL, MYH14, MYL12B, NATD1, NCK2, NECTIN4, NEDD4L, NEDD9, NFKBIA, NFRKB,
NRP1, NTN4, PACS1, PALM2AKAP2, PAQR7, PCDH1, PDLIM1, PFKFB2, PHLDA3, PIEZO1, PIK3IP1, PITPNM2, PLA2G10, PLEKHM1P1, PLXNA2, PLXNB1, PPARG, PPL, PPP1R37, PRICKLE4, PRRT4, PRSS8, PSCA, PTPRJ, PTPRVP,
RAB15, RAB20, RAB27B, RAP1GAP2, RAPGEF1, RARG, RASSF2, RCAN1, RGL2, RHBDF1, RHOBTB2, RNF207, RP11-358L22.2, RP11-40A7.2, SALL4, SAT1, SCCPDH, SEMA5A, SFT2D3, SGSM2, SH3BP4, SH3GL1, SHC3, SIRAL2, SLC22A23,
SLC26A11, SLC2A6, SLC31A2, SLC44A2, SLC4A8, SLC5A6, SLC9A1, SLC9A7, SLIT1, SLURP1, SMIM5, SNX29, SORL1, SOX9, SPINT1, SPIRE2, SPTBN1, SSPOP, SUN2, SUSD6, SYNPO, TACSTD2, TBX4, TCP11L2, TGFBI,
TICAM2, TLE2, TMEM45B, TMPRSS2, TNFAIP2, TNXB, TOM1L2, TRIOBP, TRNAU1AP, TSPAN14, TUFT1, UBALD2, UBTD1, UNC13D, UPK2, UPK3A, UPK3B, USP53, VSIR, VTCN1, WIPI2, WNT7B, WWC3, ZDHHC7, ZNF704
